Organism: Homo sapiens
Source: Harmonizome dataset LINCS L1000 CMAP Chemical Perturbation Consensus Signatures
Set type: small molecule perturbation
Association: gene-small molecule associations by differential expression of gene following small molecule perturbation
Measurement: gene expression by L1000 assay

Increased expression (2):
NFKB2, MAMLD1

Decreased expression (3):
LSM5, RPS4Y1, ITGAE

Set: SA-1457103
